Organism: Homo sapiens
Source: Enrichr library LINCS L1000 Chem Pert Consensus Sigs
Set type: genes differentially expressed after treatment with a drug or compound
Resource: https://maayanlab.cloud/sigcom-lincs/#/Download

Up-regulated or higher (241):
ACOX2, ACTA2, ADGRG2, AEBP1, AGR2, ALDH1A2, ALOX5, ANXA5, ANXA6, AOPEP, ARPC3, ASMTL, ASS1, ATP8B1, BAD, BCAS1, BCAT1, BTG1, C4BPB, C7, CADPS2, CAP2, CAST, CCL4, CCL5,
CCNB1IP1, CD99, CDC42EP3, CEACAM5, CEMIP, CFD, CKAP4, CKB, CKM, CLC, CLDN3, CLDN4, CLEC11A, CLIC3, COQ8A, CPT1A, CRK, CSTA, CSTB, CYP1B1, CYP51A1, DCN, DEFA4, DEPTOR, DES,
DHCR7, DHRS2, DIP2A, DKK1, DPYSL2, EBP, EDEM1, ELANE, ENPP1, EXPH5, F5, F7, FADS1, FADS2, FBLN5, FBXL12, FBXW12, FCN1, FDFT1, FGFR3, FHL1, FILIP1L, FKBP14, FNBP1, GAS2,
GATA6, GNAS, GNMT, GREB1, GRK2, GTF2H3, GUK1, HAUS2, HERC5, HMGCS1, HNMT, HP, HSD17B7, HSPB8, HTR2B, IDH2, IFI44, IFI44L, IFIT1, IFIT3, IGF1, INSIG1, ISG15, KCND3, KIAA0753,
KIF3A, KLF2, KRT13, KRT19, LBP, LEF1, LMO2, LPCAT1, LPIN1, LSS, LY6E, MAGT1, MARCKS, MATN2, MB, MEIS1, MEOX2, MFF, MGLL, MIS18BP1, MNDA, MORF4L1, MPHOSPH8, MSMO1, MUC16,
MUC5B, MX1, MYBPC1, NCAM1, NCF2, NFATC3, NOTCH2NLA, NPIPB3, NR2F2, NSDHL, NT5C2, NUSAP1, OAS1, OAS3, OGN, OLFM1, OLFML3, OLR1, OSR2, OXR1, PACSIN3, PAGE4, PAPSS2, PATJ, PCBP2,
PCDH9, PCP4, PDLIM5, PEBP1, PEG3, PFKL, PGAM1, PID1, PIK3R1, PLLP, POLR1B, POLR2J, PROM1, PRR11, PTGER4, PWP1, QPRT, RAMP1, RASA4, RASGRP1, RBM12B, RBM3, REEP1, RFC5, RNASE2,
RPL36AL, RPS25, RRAGD, S100A8, S100A9, S100P, SC5D, SCD, SDC2, SDHD, SERF2, SERINC5, SETD5, SH3GLB2, SH3YL1, SKP2, SLC12A8, SLC16A6, SLC24A3, SLC7A11, SMC1A, SORL1, SOX11, SPIN1, SQLE,
SRD5A1, SYCP2, TAOK1, TBL1X, TCF7, TCTA, TFAP2C, TFF1, THBS1, THEM6, TIMM9, TLE2, TMED7, TMEM63A, TMOD1, TNNT1, TRAPPC2, TSEN2, TSPAN12, TSPYL5, TYROBP, USP18, VPS28, WASL, WNT5A,
YWHAB, ZBED8, ZBTB35, ZDHHC11, ZKSCAN1, ZNF160, ZNF268, ZNF277, ZNF3, ZNF44, ZNF586, ZNF611, ZNF623, ZNF652, ZNF665, ZNF721

Down-regulated or lower (248):
TNC, TMEM184B, EFNB2, NSFL1C, ZC3H12A, PPARG, SNRNP70, NETO2, PMP22, ALCAM, LY96, STUB1, CD36, FOSB, ALDH1A1, MDFIC, NTRK2, C1QA, SERPINI1, AZGP1, RPS4Y1, DYNLT1, HEY1, PLIN2, MAP4K4,
PCK1, FAR2, SPAG9, PTP4A1, OSBPL10, CLCN3, DSC1, WDR7, SNX5, HMOX1, PRKAR2B, BTG2, SRM, FKBP1B, GMDS, HHEX, FUT8, PLVAP, KRT5, LUZP1, ADAMDEC1, MT1E, KRT17, P2RY14, TMT1A,
DDX21, CTSC, A2M, CHMP4A, GAS6, MMD, RABAC1, MT1G, PLAU, APOBEC3B, TNFSF10, RAB2A, SCPEP1, DSG3, PDGFC, CDC20, ERBB4, FKBP1A, RPIA, RIN2, EIF1AY, ZNF589, UAP1, MTCL1, QDPR,
GPX1, THBD, ADA2, KRT6B, AREG, POLR1C, GJA1, ODC1, ADM, PRDX4, COCH, MET, BIK, RIPOR2, RERE, CTSV, TOMM22, TOP1, OLFML2A, COL9A2, MAFF, WTAP, GNAI1, SLC3A1, SPINT2,
GGA1, PDZK1IP1, ID1, ADD3, BCL11A, POSTN, TNS3, LAMA3, CCL20, GALC, XPNPEP1, IKBKE, TOX, CTSZ, NES, CXCL13, CYP27B1, KDM5D, LAMC2, AKR1C1, PIM2, FASTKD5, GBE1, POU2AF1, MT1X,
LHFPL2, SPIB, CSF2RB, MZB1, PTPRE, CTSB, SYNGR2, PTHLH, AKR1B1, SLAMF7, SFRP1, KRT14, COL6A2, ATP1A1, LGALS3BP, AKR1B10, SLC16A1, CD9, NRIP3, COL4A5, SGK1, SOX9, MT1M, CKS2, BTG3,
TMEM45A, DHRS11, CSGALNACT1, CYTL1, ITGA6, BAG3, FABP4, MT1F, ERG, SERPINB6, AXL, RGCC, SPRR1B, SLC20A1, CPM, CA2, YTHDF1, TMEM164, CLEC2B, ME2, ITGA3, ECI2, KLK10, MT1HL1, RFX5,
TP63, CHI3L1, ITGAV, TCF4, DDX3Y, PON2, TPM2, KRT6A, AIM2, MT1H, CD40, PDLIM4, GRIA2, UGT2A3, SLC7A8, KLK5, KCNJ2, TRIM37, POLR2F, PRNP, JAG1, PFKFB3, AGPS, RNASE1, COL4A6,
CPB1, LSM5, MCTP2, LXN, IFNGR1, TM4SF1, BMP2, COPS7A, SOSTDC1, S100A2, SLC6A8, TXNDC15, CCL18, ITPA, DRC9, VWA5A, ASB13, NAV2, KRT16, SERPINA3, LPL, RAB38, SEC14L1, SPEN, FBN2,
FST, ALOX15B, PLTP, ITPRID2, CXCL14, ALG6, JCHAIN, ZNF395, ZDHHC6, ELOA, SERPINB8, MICALL1, RCN1, PSMB8, SEL1L3, AKR1C3, AGRN, DCXR, NTS, CXCL9, SIK1, SDC3, EREG

Set: VU-0413255-1
